Organism: Homo sapiens
Source: Enrichr library LINCS L1000 Chem Pert
Set type: genes differentially expressed after treatment with a drug or compound
Resource: https://clue.io/

Up-regulated or higher (55):
ACKR4, ADCK2, ANXA7, ARHGAP11A, CASP6, CCDC30, CCKBR, CEP57, CEP76, CFAP68, CMAS, CYP11A1, DECR2, DYNLT3, ECPAS, ENTREP3, FGA, FSD1, GOLGA2, GRIK1, HEATR1, ITGB1BP1, KAZN, KDM4A, KIAA0319L,
KIF17, MARS1, MTHFD2, NPM1, NPR1, NR3C1, POLR1HASP, PPP6R1, SLC27A3, SPAG1, TALDO1, TANC2, TBC1D1, TCF21, TDRD3, TM9SF1, TRAPPC3, WASHC3, ZNF839, ZNF84, ZNF93, ZNHIT1, ZNRF4, ZP2, ZPBP,
ZRSR2, ZSCAN12, ZSCAN16, ZYX, ZZEF1

Down-regulated or lower (31):
ABHD2 AIMP2 ANKRD12 ATP5PO BDH2 BMP7 CALCB CCDC33 CD81 COG7 COL10A1 COMT DYNLL1 FN1 HLF HLTF HOOK2 MRPS2 NET1 NIPSNAP1 NUP93 OPLAH PCM1 POU5F1P4 PRKAR1A
PRKAR1B SGF29 SPX STX1A TMEM267 TP53BP2

Gene set: CPC009 A549 6H-cefotaxime-10.0
